Organism: Homo sapiens
Source: Enrichr library RNAseq Automatic GEO Signatures Human
Set type: genes differentially expressed between conditions of a GEO RNA-seq study

Up-regulated or higher (250):
RASL12, RPS2P5, RP13-401N8.3, SLC22A23, CYTL1, FAP, CERKL, PRSS35, RNASEH1P1, NPR1, GSTM1, TBXA2R, ZNF558, RP11-206L10.2, GSDMD, SH3PXD2A, COL3A1, COL23A1, TNFAIP6, TICAM2, NR6A1, RP11-974F13.1, HMGN5, TNNT3, TOP3BP1,
TBX18, PCDHGC3, APOBEC3G, SELL, PMS2P5, SNX1, ACTA2, DAPK2, P2RY1, HLA-A, MTATP6P1, CDK10, MTND2P28, EEF1DP5, RPL13AP20, FAR2P2, KCNK5, FOXD2, RPSAP14, BEX5, GIPR, IGF2, MLC1, TNFRSF1B, KCNS3,
AL592183.1, UBE2L6, RPL3P2, ZNF662, VSIG10, MT-ATP8, LIG1, AMT, IFI27L2, SYNPO, FGFR4, PTPN5, HDC, OAF, ARHGEF35, QRFPR, AC244489.1, PNMA6B, HNRNPA1L3, RP1-152L7.5, RP11-468E2.1, TWIST2, NOS1, F10, AC097374.2,
ANPEP, UGT3A2, AC145212.2, CACNA1G, CH17-258A22.4, VILL, GRM2, PSPHP1, RFC5, ITM2A, TMEM80, TICAM1, RPSA, SFRP2, THEM6, MGAT4C, CRABP1, SLC16A2, ADAMTS4, NCALD, IFITM1, FAM120A2P, RP4-669L17.8, H4C15, MGMT,
IFI27L1, RNASE1, PLXNC1, COL26A1, CDC42EP4, PFN4, HTR3A, RP11-371A22.1, CYGB, NPEPL1, FLRT3, PCDH9, HDHD3, LSAMP, RBKS, DTX3L, FMO1, HAS2, UNC13C, CHCHD2, MTCO2P12, H3C3, MT-ATP6, SNX22, IP6K3,
NDRG4, PRKG2, DDIT4L, FAM90A17, UBL4B, AC005307.3, MED18, LHCGR, D2HGDH, EDN3, RARRES2, RP11-123K3.4, FGFBP3, XRRA1, ZNF74, ROCK1P1, GGT2P, GUCA1B, NKD1, WASHC1, HSPA12B, PID1, CLDN11, EFEMP2, FAM162B,
PTPRN2, TUBBP5, SRPX2, MT-ND4L, MASP1, HS3ST3A1, EPB41L1, TMEM97, RAB3IL1, MT-ND4, MT-ND3, HPCA, EPHA4, TNFRSF19, GTF2A1L, TWIST1, ARHGEF6, MACROH2A2, HSFX1, EPHA7, VAMP5, LGI4, CATSPERT, SERF1A, ATP6V1G2-DDX39B,
PGAM2, RPL17-C18orf32, TMCO4, GNAL, LDB2, MT-ND2, HDGFP1, HCG4P5, PHACTR3, LUM, PYROXD2, STARD5, CHD1L, FBP2, PSMC1P5, C1orf216, CPQ, CTSF, RP11-632C17__A.1, MRPS6, CTD-2116N17.1, MAN1C1, RP1-283E3.4, EMILIN1, CAMK1G,
PSMG3, EPHX2, H3C10, CDK11A, DASS-161H22.6, KCNMB4, MCM2, CLEC1A, RP11-958N24.2, ZNF248, NPIPA8, SLC22A3, IGDCC3, ADAM33, MEOX2, CRYM, PIEZO2, CACNA1D, HSPA1A, PI4KAP1, PHYHIPL, NASP, GSTT1, HNMT, ADGRE5,
GTF2IRD2, EMP2, S100A4, TMEM119, ANKRD54, BMS1P9, COL13A1, TMEM191B, SERTM1, LAMA1, GSTM5, SPHK1, CTSK, ALDH16A1, PRELP, AGAP10P, CYB5A, KCNE5, MFAP2, HTRA3, IRX3, MAP2, PARP14, DYNLT5, ATP2A3

Down-regulated or lower (250):
ABC13-47488600E17.1, ABCC4, ABHD2, AC005363.9, AC008522.1, AC009133.22, AC010547.9, AC022182.2, ADAM23, ADAMTS7P1, ADAP1, ADGRG6, AJAP1, AKAP12, AKIP1, AMD1P4, AMIGO2, AMOTL2, ANKLE1, AP3B2, APLN, APLNR, ARFGEF3, ARHGAP24, ARHGDIG,
ARHGEF28, ARRDC4, ATP1B1, ATP8B1, BCL2L1, BDNF, BHLHE40, BRSK2, C21orf140, C9orf43, CACNA1C, CACNA2D3, CARMIL2, CCDC80, CD9, CDC42EP3, CDH1, CDH2, CDH5, CDKN2A, CEP170B, CFAP298, CH17-431G21.1, CHSY3, CLDN1,
CNKSR2, COL8A1, CPLX1, CRIM1, CSRNP1, DLC1, DLL4, DNAH10, DOCK5, DTX1, EDEM1, EDIL3, EDN1, EGF, ELL2, ENDOD1, EPHA2, ERRFI1, EXT1, F2RL1, FAM110C, FAM20C, FAT1, FBXL16, FNDC3B,
FOXK1, FREM2, FSTL1, FXR1, FZD6, GALNT10, GDF15, GDF6, GJC3, GLDC, GLIS3, GNG12, GOLGB1, GPAT3, GPR37, GTF2H2B, GTF2H2C, HEBP2, HES1, HIBCH, HIVEP1, HIVEP3, HNRNPCP7, HS3ST2, HTRA1,
ICAM1, IDS, IGLON5, IKBKGP1, IL17RA, INA, INPP5A, INTS4P1, IRS1, JAG1, KANK1, KIF1A, KIRREL1, KMT2D, KRT80, LAMA5, LGR4, LPP, LRIG3, LSM12P1, LTBP1, LZTS1, MARCHF4, MATN3, MCUB,
MEIS3, MSMP, MTUS1, MYO5A, N4BP3, NBAS, NBPF26, NBPF3, NBPF8, NEDD9, NKAIN2, NKX3-1, NPDC1, NPIPB15, NTN1, NTNG1, OAS2, OR7D2, PARD3B, PCDH1, PCDHA12, PCDHA13, PCDHB13, PCDHB15, PCDHB18P,
PCDHB5, PCDHGA11, PCDHGB3, PCDHGB4, PCDHGB5, PDGFA, PDGFB, PDGFRL, PERP, PHLDB2, PIEZO1, PKP2, PLK2, PLXNA2, PNMA8A, PODXL, POLR2J3, POLRMTP1, PPM1E, PRICKLE1, PRNP, PRSS23, PTN, PTPN14, RAET1G,
RAI14, RAPGEF2, RAPH1, RBM24, RCN1, RGMB, RNF152, RP11-1070B7.1, RP11-1415C14.4, RP11-162P23.2, RP11-293I14.2, RP11-313J2.1, RP11-512M8.5, RP11-574F21.3, RP11-697E2.7, SCRN1, SCUBE3, SEL1L3, SEMA3D, SH3RF3, SHISA6, SIPA1L2, SLC16A6, SLC2A1, SLC2A3,
SLC43A2, SLC6A17, SLC7A1, SLC7A5, SLC9D1, SLCO3A1, SLFN5, SMG1P5, SMS, SORT1, SPATC1L, SPINK5, SPRY1, SRXN1, STC1, SUSD1, SYNJ2, TENM2, TFAP2A, TFPI, THBD, THSD4, TIMP3, TLR4, TMED7-TICAM2,
TMEM132E, TNFRSF10A, TNFRSF21, TPD52, TRIB3, TRIM60P18, TRIM9, TSTD1, TUSC1, TXNDC11, USP43, VLDLR, WARS1, WWC1, XXBAC-BPG246D15.9, ZNF185, ZNF492, ZNF511-PRAP1, ZNF528, ZNF578, ZNF736, ZNF835, ZNF93, ZP3, ZSCAN1

Gene list: Tfap2A Branchio-Oculo-Facial Bofs Illuminates GSE108521 1
Study: GSE108521
